# CPC006 SW948 6H-tpl2-40.0

Organism: Homo sapiens
Source: Enrichr library LINCS L1000 Chem Pert
Set type: genes differentially expressed after treatment with a drug or compound
Resource: https://clue.io/

Up-regulated or higher (32):
P2RY14 RGS9 PDE4DIP ATP6V0A1 ADH5 IL17RC AKR1A1 NPR2 PTPN2 LETM1 IER3IP1 MTMR7 IFT22 MEIS3P1 MAP2K2 BRCA2 TCF20 PPIA NBR1 MT1G IGFALS PATJ IMPG1 POU3F2 ITIH4
CTTN PPFIBP2 PRNP P2RY2 NCR3 DPYSL4 ITGB4

Down-regulated or lower (32):
EIF4B ADM RPP38 GDI2 RPL18 HNRNPL SLC3A2 SOX11 ETHE1 GSTZ1 DNTTIP2 PRKACA SSTR3 ERBB3 CD7 AQP1 AP3S2 AGL PRDM16 MYBL2 REEP4 HNF4A TMCO1 CDC25B SKIC2
AHNAK PLXNA1 PKLR BEND5 EDA2R SIKE1 AAK1
